Organism: Homo sapiens
Source: Enrichr library RummaGEO DrugPerturbations 2025
Set type: genes differentially expressed after treatment with a drug or compound
Resource: https://rummageo.com/

Up-regulated or higher (234):
SLC43A2, UBR1, LYSMD3, DNAJC5, CALM1, ZNF518A, GCC1, PCBD1, KAT6A, TEX261, ARMCX5-GPRASP2, MDH1, ATXN7L3B, SLC41A1, INPPL1, TUBB3, CMYA5, MADD, WDR11, MAML1, PCDH18, HEATR6, SH3GL2, CFAP184, SRP14,
NBPF12, MARCKS, CD46, CZIB, TOX4, SLC4A8, CYB5D1, CBY1, GOLGA1, DAZL, DNAJB5, CACHD1, DICER1, TTC12, ACAA1, VPS45, WFIKKN2, HECTD1, NAP1L5, KCTD21, TFIP11, NCAPD3, PCCB, CDK2AP1, TRMU,
GBA2, RALGAPA1, ATG2B, ZCCHC12, ARHGEF2, RNASEH2C, ADCYAP1R1, SLC20A1, TUG1, GLYR1, ARRDC3, CYP20A1, NDUFA10, CBX6, SCAF1, PRKAR1A, MXD1, NOP9, PRPF18, BEX4, GARRE1, TMOD2, TRIM24, CDK6, MX2,
FKBP15, TRMO, GLB1L2, SMURF2, ERCC6, TTF2, ZBTB39, ADPRHL1, RRAGA, FXR2, QSER1, TRAPPC6B, DYNLT1, HCN4, UBB, MFN2, DYNC1LI2, GDF11, UBE3B, YOD1, ACVR1B, BASP1, VAT1L, FGFR2, SPIDR,
ARMCX2, UBP1, SNX12, HS3ST5, NRL, RBM8A, TGOLN2, MEGF10, ATPAF1, REC8, MS4A2, TAOK2, OGA, ACIN1, CD99L2, RIMS4, ZNF691, MMP25, H3C13, CTNS, WDR82, RBMS1, ZSWIM8, ABHD18, RELCH,
SMAD4, PRNP, MYL6, CELF1, TTC7A, ARFIP2, CDYL, IRF9, SPARC, BUB1, SCN8A, PDLIM3, ICE1, SEC24C, ZNHIT1, ZNF844, PDE6G, ARHGAP19, GIGYF2, SCN3B, FN3KRP, SH3BP4, IGFBP3, H3C7, PTPN1,
SUPT7L, CDKN1C, RNF121, PHACTR2, PNMA1, SIRT7, TSPYL4, UFSP2, PRMT6, GDPD2, PTPN4, HUS1, H2BC5, GPAM, SLC30A3, RESF1, SLC45A3, FAM53C, OBI1, PLBD2, PI4KA, MAP7D3, SIPA1L1, XKR8, RBSN,
BICDL1, H2BC12, RCHY1, CDK4, SLC16A9, RGPD1, MAPK8IP1, KHNYN, LMTK2, TP53I3, GPR107, H4C15, INPP4A, TBCE, ARMCX6, DDX6, KLHL25, GPRC5B, PBX3, H2BW1, SEC22C, IGSF5, FBH1, R3HCC1, POLE4,
KDM4A, COQ9, TMBIM6, ZNF37A, IGF2R, CTDSP2, HIF1AN, BSDC1, KIF3C, COG4, METTL23, WDR6, PRKCA, GCNT1, IRGQ, MID1IP1, HDAC3, GKN1, SERPINF1, HLTF, EPG5, TRIM23, ATG7, DNAJC30, ACTR5,
ADPRH, PIGM, BTBD3, VPS41, PHLDA1, PDZD11, PLCL2, TMEM161B, SUPT6H

Down-regulated or lower (389):
HAUS4, DENND2B, FSCN1, AK1, SP7, FAF1, MAP3K15, ATP6V1G2, TRIM65, PDGFRB, IRS1, ZNF48, MRC2, FREM2, GABRB1, C1QTNF1, CTSZ, MEIS2, ARHGAP24, GABRA2, PLPPR3, EMP2, ARHGAP31, PRKCSH, IGF2BP2,
FAT2, CCDC194, MESP2, ACSBG1, ZNF385C, EHD2, CCDC60, EVX1, SLITRK6, SOWAHC, RIMBP2, CHMP4C, CD44, NDP, THRA, TRPA1, CA2, CRYBA1, DPAGT1, DSC3, CDC42EP5, SEPTIN6, ANGPT2, FOXL1, SOSTDC1,
S1PR2, MAML2, SPSB1, TRABD2A, MYOCD, TBX3, TRDMT1, ARHGAP29, OR6C4, MSX2, RNASE1, WIPF1, ABCC4, RPS15A, SUSD4, GPC6, KAT2B, GMNN, CAPN13, MTUS1, FEZF2, AFAP1L2, GRID2, PLK2, HEPACAM2,
BTN3A2, TMEM98, CCNB1IP1, SPAG16, EFHD1, MAP2K5, FAM222B, MEIS1, KCNJ3, GPR162, BLACAT1, GPM6A, JHY, PAQR8, SLC35F1, IGFBP5, ZNF587, SYNPO2, EDN3, RALYL, VGLL2, UNC5C, MPP2, ADGRA2, SERPINA1,
GUCY1A1, AIPL1, MLKL, KIF26B, WEE1, PIANP, MSLN, PRIMA1, SPRY2, SGCG, INSYN2B, THBS4, COL25A1, HMGCS2, ADGRE2, VCAM1, TREM2, GNG7, HCAR1, ODF2, OTX1, DOCK8, COQ8A, ADAM11, CHD3,
RERE, ADAMTS19, RAB11FIP1, WIF1, ATP1A4, CNTN4, AMBN, RGS16, ELFN1, CRISPLD1, RPL37A, GASK1B, LARP7, DSE, C1QTNF5, MOG, FGF10, HEY1, COL9A2, MXI1, SLC8A2, KANK1, CASQ2, RNASE12, GAP43,
CAMKMT, SKOR1, GAS2L1, MUC15, SGK1, SLITRK3, CD40, GPER1, GAS1, CAMK1D, RNF144B, C15orf61, EDNRB, COL5A2, SLC7A7, CGREF1, IGDCC3, PLA2G12B, SH3BGRL2, FPR1, NEBL, CLMP, BST2, HPCA, FFAR4,
RXRA, NR5A2, WDTC1, LPAR3, ADGRG1, ADGRV1, LYVE1, SEMA3C, PRPS1L1, TBC1D4, HTRA3, GRIK3, BZW2, ETV4, AEBP1, OLFML2B, SOX5, MPPED1, SLC18A2, CACNB4, CTNNBIP1, CUTC, MSX1, IL36G, GABRA5,
ABCC3, KIRREL3, SPRY1, PLXND1, FBN2, ADAMTS6, CPNE7, PROS1, ABCA4, RHEBL1, NEDD9, EVX2, HLA-DRB1, GRIK4, RGS5, HOXC13, COL2A1, TET1, DLX3, TNFSF8, UGT3A1, ROBO2, PRKG1, EDN1, TRAF5,
DGKA, TNRC18, HS6ST2, NGFR, ZNF385D, ENO3, IGFBP4, TRPC5, CSGALNACT1, GLDN, PTK2, SLC39A8, SEMA7A, CABP1, CUEDC1, KCNJ13, PLCB4, CLNK, SLC22A7, ARHGAP28, SHOX2, DLX6, SLC4A10, ADGRB3, ZNF367,
TMEM150C, SLC39A11, CCL2, PDE4A, PITX2, ZNF747, DAPL1, ARID5B, TNNI3, MYT1L, ALDH1A3, GUCY1B1, COL26A1, PDE10A, JCAD, BTG2, SLC1A3, SP5, RIPOR3, NAALAD2, SMAD7, HEYL, SH3RF1, MYBPHL, SLIT3,
ST8SIA6, F5, SCN5A, UBE2E2, QPCTL, FZD6, FRY, GPSM3, TBC1D9, SPOCK1, PRDM6, NANOS1, SPATA6, NPRL3, EHBP1L1, KCNN4, SERTAD2, GBX2, S100A4, NTRK3, KAT7, DENND1B, SLC2A3, CD4, CDPF1,
ERP27, DMRT3, SNX10, S1PR5, SYNE1, SLC39A10, ERG, PIWIL3, ANP32B, TCEA3, HKDC1, EFEMP1, SLITRK4, FRMPD2, VEGFC, PTGDR, CALCR, LRP2, AKR1C1, KIF17, IL17D, ARHGAP10, ABR, FAM184A, PALM3,
C14orf132, NR5A1, FCHO2, TCIM, DUSP28, SLC7A11, MFAP3L, DAB2, MAOA, KRT23, SLC44A5, TAC3, LNP1, ABLIM1, LPAR6, SERINC5, EYA1, EML3, RORA, BMP3, FOXC2, LMO4, SOX4, IKZF2, GIPC3,
RTN4RL1, ABHD17C, CCDC92, NCKAP5, PRSS33, C8orf58, NRN1, NCCRP1, ITGB5, COL6A3, IGLON5, SLC8A1, PTGIS, GAB2, FAM110B, CDHR3, FAM171A1, GPR85, MOGAT3, SLC5A1, DAAM2, EML2, RIPPLY3, DOK5, HOXB3,
FBLN2, SORBS3, MDFI, FUNDC2, GLYATL1, TMEM47, GDF10, PTPDC1, TLCD1, CASQ1, IL12RB2, GALNT14, DISC1, BAHCC1

Set: GSE164884 2 V 3 NICOTINAMIDE HUMAN
Study: GSE164884
